# Tracking Species-Specific Experimental Hepatoblastoma GSE101413 1

Organism: Homo sapiens
Source: Enrichr library RNAseq Automatic GEO Signatures Human
Set type: genes differentially expressed between conditions of a GEO RNA-seq study

Up-regulated or higher (250):
UBE2L3 MYH7B BNIP1 COLEC12 PLA2G3 RAMAC RPS6KA1 EBP CAPN3 ATP6V1E1 P2RY8 RP11-464D20.2 ARPC5 G6PD PIP4P1 VAT1 ANXA6 NT5DC4 CDK2AP1 RP11-241F15.9 HSPA14 ACSS2 MSMO1 SPECC1 CAPN14
SRPX ZNF232 RP11-286N22.8 PRSS23 FXR2 ATP6V0E1 PHF5A HSD17B7 PCSK9 RP11-864I4.1 CDC45 STARD4 AFG3L2 AC012314.4 CYB5B PLBD1 STIMATE RPS28P7 ASAH1 TP53INP2 SUSD4 GET3 LIX1 PALM3 ICMT
SPHK2 IP6K3 RP11-761B3.1 GTF2A2 SAP18 DNAJC8 HMGCS1 TRIM63 CENPN MICB CHAC2 NLRP2 SLC51B NMT1 EEF1E1 ZNF571 PSMD2 TUBG1 AC012314.1 OPN1SW TTC39A LTV1 IZUMO1R PMEL TMEM97
NOL10 AC012314.3 SCNN1A TIGAR ALDH1B1 AKIRIN2 LSS DNAJB5 ANK1 PALD1 DYNC1LI1 MMD ZNF695 KCNJ8 PEA15 SQLE PNPLA3 SHISAL2A TULP2 NPC1L1 ZNF365 CYP51A1 DKK3 WDR62 MOB4
CYP1A1 NDUFA9 MVD CTPS1 MTSS2 AIFM1 NDUFAF4 COL2A1 FDPS RP11-23J9.6 RP11-514P8.6 SLC29A2 SCD SLC6A2 H2BC20P CTD-2514C3.1 MTCO1P12 CREB3L1 FOXK2 ISM2 GNPDA1 RP11-673C5.1 CH17-13I23.3 C18orf32 CLPTM1L
NUDT5 WDR4 HNRNPCP4 FAM81A RP11-250H24.2 SYT13 S100A4 ANKRD1 HCCS SREBF2 FADS1 RP4-613B23.5 FASN C12orf75 TOMM40L CAPN2 PSMD1 NRSN1 H2AZ1 ACLY ABCF1 LLPH ZNF114 SH2D5 AGFG2
MRS2 CETN2 UBASH3B VCP RP11-113D6.10 SLC38A12 CLPB BIK MCMDC2 GPR85 ACTR1A ACAT2 CDC42BPG RIPOR2 RP11-551L14.8 NPPA PHOSPHO1 NES OSTM1 PRCC SC5D WASH4P TBC1D26 ERVMER34-1 KIF1C
TIMM17A SETD3 LGALSL WNT5B ANXA3 EPN3 FDFT1 ACSL3 CSF1 VAMP3 GCNT3 AGR2 JADE2 HLA-DRB6 HMGCR TERF1 NSDHL RDH11 CCDC80 DCTN6 VENTX CDKN1A PFDN1 MVK SIRAL1
SCLY LGI2 CHI3L1 RPS6KL1 SACK1A DHCR7 ELOVL1 SLC25A33 LRP8 PHF23 ME1 TMEM183A STK40 ERG28 DIO1 CATSPERG STX3 GUCY1B2 AKR1C2 SERF1A STK17A VPS18 AC012314.5 DDX39A AL109927.1
BDNF MRPL49 HAUS8 APLP1 NOMO2 TFB1M CKLF CDC25A IDI1 HNRNPCP2 RPL23AP42 AC064853.3 FGFBP3 RP3-461F17.3 INSIG1 ABRACL AC145212.1 SNX12 GOT1 DHCR24 B4GALNT1 AC012314.6 AC012314.2 APELA THBS1

Down-regulated or lower (250):
HNRNPA1P6, RPL21P44, RP11-630I5.1, EEF1A1P25, LIX1L, AC004813.1, C4B, CTD-2545G14.7, UQCRHL, RP4-595K12.1, HERC2P8, CBX3P9, RPL15P20, RPL7P11, NAP1L1P3, NBEAL1, TBX4, RP11-322L17.1, UBBP1, RP11-589C21.2, SRP9P1, TNFSF10, HNRNPA1P28, AC009961.2, SLC9A4,
AL023875.1, FOXP2, BICC1, MTRNR2L4, LDHAP7, ATP5F1EP2, PABPC3, AC000089.3, CFAP54, DDX3P3, CH17-385C13.2, RP11-692N5.2, PPIAP33, PRKAR1AP1, RP11-641D5.1, RPL31P12, HSPA9P1, AC138645.1, TRIM22, SUPT16HP1, EEF1A1P6, MST1P2, RP11-64K7.1, JSRP1, H6PD,
PSMC1P2, ERG, DENND10P1, RP1-317E23.6, HERC2P5, MCOLN3, RP11-63E16.1, RPL12P38, AC004453.8, HNRNPH1P3, LDHAP3, MICOS10P3, BNIP3P1, LYZ, HNRNPA1P62, ATP1A3, BTF3L4P4, CTD-2073O6.1, HNRNPCL2, RPL5P18, RPL39P5, CTA-215D11.4, TPT1P5, MKRN4P, RPL7AP38,
HSP90AA6P, HNRNPA1P71, HNRNPA1P52, ANKRD30B, SNRPFP1, RP11-345J13.1, RPL5P24, CTD-2270N23.1, HNRNPA3P12, GAPDHP63, EEF1A1P10, RP11-48B14.1, ATP5MC1P5, CKS1BP3, EEF1A1P24, RPS15AP25, EEF1A1P8, RP11-762I7.5, AC073333.1, SERBP1P5, TMEM45A, AC004057.1, SUCLA2P1, ACTR3P3, FRG1GP,
AL590235.1, RPL7P32, CDC42P6, ITGAX, HMGN2P17, GOLGA6L10, RPS7P5, CYSLTR1, AC105402.2, NFIA, RPL5P4, RP11-98L12.2, RPL9, RP11-196I18.3, SPTLC1P1, DNAJA1P2, UBA52P5, RPL21P116, RP11-761N21.2, RPL7P56, RPL30P3, AB019441.29, GTF2IP13, HNRNPA1P26, ACTG1P16,
KB-1396H2.2, AC022182.2, RPL30P4, CPEB2, MORC4, RP11-420H19.3, FOXP1, MAST1, NPM1P27, RPL7AP8, RP11-500M8.7, AD000091.3, CTD-2616J11.11, RP11-483K5.2, KRT14, POLR2J4, GOT2P2, RPL36AP33, RP11-846F4.6, RP11-606P2.1, RP11-755J8.1, PTENP1, HSP90AB2P, RP11-136C24.1, YPEL1,
MTND4P12, RPL21P67, AC009302.2, EEF1A1P19, SSBP2, EEF1A1P1, RPL36A-HNRNPH2, STIP1P3, EEF1A1P13, YWHAEP1, NEK2P4, EEF1A1P9, EEF1A1P7, TPT1P6, RAD23BP1, RP11-78H18.2, EIF5AL1, DNAH5, EEF1A1P11, RP11-330L19.2, RP11-889L3.4, PPP1R14BP3, RPL37P6, RAMACL, RBMXP4,
RP4-706A16.3, RP11-44N17.1, RP11-203F10.6, HNRNPA1P41, RSU1P1, HSPE1P3, EIF4BP7, GPS2P1, RPL3P2, HNRNPA1P25, NPM1P5, RPL21P136, RP11-439L8.2, RPL23AP96, RPL5P5, HSPA8P8, ORC4, EEF1E1-BLOC1S5, HNRNPA1P12, IGFBP1, XKR9, EEF1A1P17, RP11-544O24.2, RP11-134F2.7, EEF1A1P38,
RPL5P9, RP11-665C16.9, EEF1A1P16, ZNF816-ZNF321P, ETS2, CTC-454I21.3, RP11-555K12.1, RPL5P29, EEF1A1P14, PRICKLE4, HNRNPA1P35, EEF1A1P12, EEF1A1P4, RP11-778D9.4, RPS17P5, NACA3P, RP5-1057J7.1, RPL10AP2, PROS1, RP11-137D19.1, AC099535.4, RP11-553P9.1, MYH8, GNRHR2P1, NFIB,
APOLD1, KRT8P32, MTRNR2L10, AC091654.7, RP11-251G23.2, PHB1P3, DAMA-236L13.20, RP11-159J3.1, ACTBP8, NAP1L1P1, RP11-1348G14.1, HNRNPA1P14, RP1-273G13.1, RP11-10G12.1, SNX18P26, LDHAP4, SMARCA2, SUMO1P3, RP11-1035H13.3, RPS15AP40, RNF103-CHMP3, NPM1P23, EIF2S2P4, KRT8P36, RCN1P2

Study: GSE101413
